Organism: Homo sapiens
Source: Enrichr library LINCS L1000 Chem Pert Consensus Sigs
Set type: genes differentially expressed after treatment with a drug or compound
Resource: https://maayanlab.cloud/sigcom-lincs/#/Download

Up-regulated or higher (245):
A2M, ABL1, ACAT1, ACOT9, ACSL3, ACTG2, ADGRL2, AKR7A2, AKR7A3, AKT1, ALOX5, ANK2, APOD, APPBP2, ARHGEF10, ARMCX1, ARMCX2, ARMCX3, ARMCX6, ATP2A3, BBOX1, BHMT2, BIN1, BMPR1A, BPIFA1,
BUB3, C2CD5, CADPS2, CAMLG, CASP10, CCL19, CCL20, CCL5, CD209, CD244, CD300A, CD8A, CDK17, CDKN1B, CEMIP, CEMIP2, CEP170, CKLF, CLEC2B, CNN1, CORO1A, CPE, CRYAB, CRYBG3, CSRP2,
CTBP2, CX3CR1, CXCL1, CXCL12, CXCL14, CXCL5, CXCL8, CXCL9, DAB2, DCLK1, DDX3Y, DES, DHRS2, DIPK1A, DNAJB14, DNAJC12, DPT, DUOX2, DYNC1LI2, ECM1, EFR3A, EIF1AY, ENPP1, EPHA4, EPHB3,
ETFB, EVI2A, EXOSC4, FABP7, FARP1, FASN, FBXW12, FCGR3B, FHL1, FOXF1, FRZB, GALNT11, GALNT6, GLS, GNA11, GNE, GNLY, GOLGA8H, GPNMB, GREM1, GSPT2, GZMA, GZMH, GZMK, HEATR1,
HMG20B, HNMT, HOXC6, ICAM2, IER3IP1, IGF1, IGFBP4, IL32, INSR, IPO13, IRS1, ISOC1, ITGA4, JCHAIN, KCNJ16, KDM5D, KIT, KRT15, KYNU, LCK, LGMN, LRP2, LST1, LTF, LY96,
LYZ, MACROD1, MAOB, MCAM, MLPH, MME, MPZL1, MXRA7, MYBPC1, NANOG, NAXD, NCK1, NDN, NDUFB8, NFATC3, NKG7, NME4, NOVA1, NPRL2, NPY1R, NR2F2, NTRK2, NUP58, NUP85, OLFM4,
PAK1, PARM1, PBX3, PCGF2, PCP4, PDE4D, PDLIM4, PDZRN3, PGF, PIP4K2B, PLEKHA5, PLEKHF1, PPP1R16B, PPP1R3C, PPP2R2A, PRKACB, PRKCQ, PROS1, PTPRD, PTPRN2, PTS, PYCARD, QDPR, RAB27A, RABGGTB,
RAP1GAP2, RAP2A, RARRES2, RASA1, RBKS, RBPMS, RFX5, RPS17, RPS27L, RPS4Y1, SAMD4A, SCG5, SCUBE2, SERPINE2, SERPINF1, SFRP1, SGCG, SH3BGRL, SHMT1, SLC12A2, SLC25A37, SLC35D1, SLC39A6, SLC5A6, SLC6A14,
SLC7A8, SLCO4C1, SMURF2, SOBP, SOCS1, SPHK1, SPOCK1, SRPX, SSPN, STC1, STXBP1, SUSD4, SUV39H1, SYNM, TBC1D4, TBX3, TCN1, TESC, TFF1, TFPI2, TGFB1I1, THAP11, TJP2, TNFRSF11B, TPSAB1,
TPSB2, TULP3, TXNDC9, TXNIP, UBB, UGCG, UROD, VAMP1, VAPB, VCAM1, VDAC3, WASHC5, WDTC1, XPNPEP1, XPO7, XYLT1, ZBTB16, ZBTB18, ZBTB20, ZDHHC6

Down-regulated or lower (248):
ADA, ADA2, ADAM28, ADM, AEBP1, AHNAK, AHNAK2, AKR1B10, AKR1C3, ALOX5AP, ANPEP, ANXA11, AP1S2, AQP3, AQP9, ARAP3, ARHGEF3, ARPC1A, ASAP2, ATF3, ATRN, AUTS2, BID, BPHL, C5AR1,
CA12, CA2, CAPN2, CASK, CCDC88A, CCR7, CD14, CD36, CDC42, CDH1, CELSR1, CHIT1, CKAP4, CKB, CLC, COBLL1, COL18A1, COL2A1, COL5A2, COL6A1, COL9A3, COQ8A, COTL1, COXFA4L2, CST3,
CTSH, CTSZ, DAPK1, DHRS3, DIRAS3, DKK3, DMD, DSP, DTX4, EIF2S2, EIF2S3, EIF4G1, ELANE, ELAVL1, EMX2, EPHX1, EREG, EZR, F2RL1, FAM171A1, FAM3C, FBXO21, FCN1, FGF9, FGFR3,
FOCAD, FOLR1, FOSB, FOXC1, FOXD1, FRY, FUS, FZD5, G6PD, GAL, GANAB, GCG, GCH1, GINS1, GM2A, GPI, GPM6A, GPR37, GPR88, GRB14, GRIA2, GULP1, HOXB2, HOXB6, HOXB7,
HPGD, HSPA4L, HUWE1, IGF2BP3, IGFBP2, IGFBP5, IGSF3, INAVA, ISG15, ISYNA1, ITM2C, ITPR3, JUP, KANK1, KCNN4, KDM6A, KLF4, KLF5, KLK8, KRT1, KRT16, KRT18, KRT6A, L1CAM, LAMP3,
LAPTM4B, LEF1, LGALS3, LIMS1, LMNB1, LMO4, LPL, LRRC17, LRRC31, LTBP1, MAL, MALL, MAN2B1, MECOM, MEIS1, MEP1A, MICAL3, MKKS, MMP11, MMP9, MS4A3, MSLN, MT2A, MUC1, MUC16,
MYH10, MYOF, NCF2, NDRG4, NFE2, NLRP2, NPTX2, NR2F6, NR3C1, NR5A2, NRGN, NSFL1C, P2RX4, PCK1, PDAP1, PDGFD, PDIA3, PERP, PFDN6, PI3, PI4KA, PKM, PLLP, PLP2, PLPPR1,
PLXNA2, PPP1CC, PRAME, PRKAG2, PRKCI, PRKRA, PRODH, PSAT1, PTP4A1, RAB25, RAC2, RAD23B, RAPGEF4, RASGRP1, RBM34, RBMS1, RBP4, RCAN2, REC8, RGCC, RIN2, RNASET2, RPP38, RRBP1, RUVBL1,
S100A10, S100A2, S100A7, SCGB2A1, SCNN1A, SCYL2, SERTAD2, SI, SIRT3, SLC1A3, SLC26A2, SLC26A3, SLC6A8, SLC7A7, SLPI, SMC1A, SOX17, SPON1, SST, STEAP3, STX1A, SUPV3L1, SYBU, SYNGR3, TAC1,
TAF15, TAGLN2, TBC1D31, TDO2, TES, TFRC, TGFB1, TIMP2, TKT, TLE4, TLK2, TLR4, TMEM187, TMEM230, TNFSF10, TNIP1, TNS3, TPD52L1, TPM4, TPX2, TUBB2A, UGT2B15, UGT2B17

Gene set: Sisomicin
